LRFN3
Homo sapiens, CM4AI KOLF21J CRISPRi Gene Perturbation Atlas, Harmonizome

Up-regulated genes (219):
SAMD7, NUP153, SSTR3, VSIR, ADAM28, CRISPLD2, IP6K3, GJA9, KRT80, TAS2R9, PSG11, PNOC, COPS3, SERPINA10, PCDHAC2, ABCA8, SHC4, GALR2, ITGAX, SLC35G2, HSPB7, SSTR1, SSMEM1, DDX27, CRIP1,
DDX53, DNAJC5B, CATIP, MT2A, PLA1A, WFDC10A, U2AF1, WDFY4, CACNG3, GNGT2, TLR4, PGAM4, CCL3L3, ISL1, CEACAM16, SERPINA11, ISLR2, LRRC43, GABRA6, CTAG2, FOXN1, PFKFB2, RASSF1, APOA5, PLEKHH2,
DUSP10, PLAAT4, MS4A4E, ASCL1, SLC45A2, MYH8, IL9R, AMN, OR1C1, SUSD6, MS4A6E, BANF2, TBC1D10C, BOLA1, GFI1B, ZNF354C, PCDHGA4, NR2F1, USP26, SLC7A6, OR10H1, GPT, DNASE2B, BFSP2, SLC38A3,
TSPAN19, TLR8, TMEM63B, GPR35, MYL10, C18orf63, RDH8, ABO, C1QTNF8, UTS2R, ARL5C, EBLN1, DEPP1, HLA-G, FNDC8, APOBEC2, KCTD21, HMGCS2, MTTP, FER, TEX2, BRD1, TRPM5, MFSD6L, ZNF467,
PDCD1, PRR35, LCT, NPIPB13, MEIG1, SGCA, ZNF782, C5orf15, OR5H2, TMCO2, FBRS, PENK, TMEM52B, SH2D7, RGS4, EN1, IL17REL, NSG2, SLC18A3, GJC2, RPS7, POF1B, ICE2, PLA2G12B, OIT3,
KLF2, MARCOL, SLC39A5, ARLN, CPLX4, DGAT2, GOLGA8R, ZP2, GAD2, GUCY2F, SLC26A1, C2CD4A, LGI1, PARP14, SIGLEC9, MIA, PPM1L, CSTA, GSTA1, BEGAIN, HMX1, WT1, RNF175, GTF2H4, CIB3,
TFEB, SYT5, UCN, CCR9, RSRC2, CAPN2, HYOU1, KCNA6, STXBP5L, FGFR1OP2, SAP18, CUL2, LMOD2, CR2, NHSL2, RBBP8NL, DKK1, ANKAR, INAFM1, STRC, KCNK13, IRX1, HOGA1, CCDC122, IL20RB,
TCF23, CXorf58, BIRC3, HTR2C, WNT2, SLC5A1, GPR160, MORN2, PAGE2, GYPB, UBE3D, PTCRA, NPIPB2, TCAP, CELF6, LY9, PSMA2, TRARG1, ACER2, MLC1, TMPRSS15, ST6GALNAC2, KDR, AMPD1, NKX3-1,
TGM3, DNAH2, C10orf90, LOC124901872, CHRDL2, CFC1, ORC6, NT5C1B, CHCT1, ADRA1A, FAM220A, TGM2, MMD2, ELMOD2, MYO18B, LRRC37B, THRSP, NEUROD4, PCDHGB2
